Organism: Homo sapiens
Source: Harmonizome dataset CMAP Signatures of Differentially Expressed Genes for Small Molecules
Set type: small molecule perturbation
Association: gene-small molecule associations by differential expression of gene following small molecule perturbation
Measurement: gene expression by microarray

Increased expression (98):
- ACOT11 (acyl-CoA thioesterase 11)
- ADAM22 (ADAM metallopeptidase domain 22)
- ADARB1 (adenosine deaminase RNA specific B1)
- ADGRF5 (adhesion G protein-coupled receptor F5)
- ADRA2B (adrenoceptor alpha 2B)
- ALDH1L1 (aldehyde dehydrogenase 1 family member L1)
- ALOX12B (arachidonate 12-lipoxygenase, 12R type)
- AQP4 (aquaporin 4)
- ARHGAP28 (Rho GTPase activating protein 28)
- ASNS (asparagine synthetase (glutamine-hydrolyzing))
- BAIAP3 (BAI1 associated protein 3)
- BTG2 (BTG anti-proliferation factor 2)
- BTRC (beta-transducin repeat containing E3 ubiquitin protein ligase)
- CBS (cystathionine beta-synthase)
- CD300C (CD300c molecule)
- CHAC1 (ChaC glutathione specific gamma-glutamylcyclotransferase 1)
- CHRNB3 (cholinergic receptor nicotinic beta 3 subunit)
- CLDN17 (claudin 17)
- CNGB3 (cyclic nucleotide gated channel subunit beta 3)
- CNNM2 (cyclin and CBS domain divalent metal cation transport mediator 2)
- COBL (cordon-bleu WH2 repeat protein)
- CR1 (complement C3b/C4b receptor 1 (Knops blood group))
- CRTAC1 (cartilage acidic protein 1)
- CTNS (cystinosin, lysosomal cystine transporter)
- DAPK3 (death associated protein kinase 3)
- DDIT4 (DNA damage inducible transcript 4)
- DDO (D-aspartate oxidase)
- DLC1 (DLC1 Rho GTPase activating protein)
- ERO1B (endoplasmic reticulum oxidoreductase 1 beta)
- FAM234B (family with sequence similarity 234 member B)
- FBXO31 (F-box protein 31)
- FCGR2B (Fc gamma receptor IIb)
- FGB (fibrinogen beta chain)
- FSCN3 (fascin actin-bundling protein 3)
- GIMAP5 (GTPase, IMAP family member 5)
- GK3 (glycerol kinase 3)
- GTF2A1 (general transcription factor IIA subunit 1)
- HAAO (3-hydroxyanthranilate 3,4-dioxygenase)
- HERPUD1 (homocysteine inducible ER protein with ubiquitin like domain 1)
- HPN (hepsin)
- HPX (hemopexin)
- IMPG2 (interphotoreceptor matrix proteoglycan 2)
- ITPKA (inositol-trisphosphate 3-kinase A)
- KCNAB1 (potassium voltage-gated channel subfamily A regulatory beta subunit 1)
- KLF9 (KLF transcription factor 9)
- KRT17 (keratin 17)
- LRP2 (LDL receptor related protein 2)
- MED25 (mediator complex subunit 25)
- MEFV (MEFV innate immunity regulator, pyrin)
- MINDY1 (MINDY lysine 48 deubiquitinase 1)
- MT1M (metallothionein 1M)
- MTMR7 (myotubularin related protein 7)
- MYEF2 (myelin expression factor 2)
- MYH3 (myosin heavy chain 3)
- NIPAL2 (NIPA like domain containing 2)
- NIPSNAP3B (nipsnap homolog 3B)
- NNMT (nicotinamide N-methyltransferase)
- NRXN3 (neurexin 3)
- NUPR1 (nuclear protein 1, transcriptional regulator)
- OSGIN2 (oxidative stress induced growth inhibitor family member 2)
- OVOL2 (ovo like zinc finger 2)
- PDE11A (phosphodiesterase 11A)
- PDE6C (phosphodiesterase 6C)
- PDIA2 (protein disulfide isomerase family A member 2)
- PFKFB4 (6-phosphofructo-2-kinase/fructose-2,6-biphosphatase 4)
- PGP (phosphoglycolate phosphatase)
- PHF2 (PHD finger protein 2)
- PLCG2 (phospholipase C gamma 2)
- PLEKHM1 (pleckstrin homology and RUN domain containing M1)
- PPIL2 (peptidylprolyl isomerase like 2)
- PRDM11 (PR/SET domain 11)
- PRR5 (proline rich 5)
- PURA (purine rich element binding protein A)
- RALGPS1 (Ral GEF with PH domain and SH3 binding motif 1)
- RELB (RELB proto-oncogene, NF-kB subunit)
- RGS4 (regulator of G protein signaling 4)
- RGS5 (regulator of G protein signaling 5)
- RHOT2 (ras homolog family member T2)
- RNASEL (ribonuclease L)
- RPH3AL (rabphilin 3A like (without C2 domains))
- RPL10 (ribosomal protein L10)
- RPL10L (ribosomal protein L10 like)
- RPS4Y1 (ribosomal protein S4 Y-linked 1)
- RPS6KA2 (ribosomal protein S6 kinase A2)
- SLAMF7 (SLAM family member 7)
- SLC9A8 (solute carrier family 9 member A8)
- SPSB3 (splA/ryanodine receptor domain and SOCS box containing 3)
- SQSTM1 (sequestosome 1)
- SRPX2 (sushi repeat containing protein X-linked 2)
- STK17A (serine/threonine kinase 17a)
- SYT1 (synaptotagmin 1)
- SYT12 (synaptotagmin 12)
- THSD4 (thrombospondin type 1 domain containing 4)
- TRIB3 (tribbles pseudokinase 3)
- TSC22D3 (TSC22 domain family member 3)
- WIPI1 (WD repeat domain, phosphoinositide interacting 1)
- ZBTB20 (zinc finger and BTB domain containing 20)
- ZNF219 (zinc finger protein 219)

Decreased expression (96):
AGMAT, ANP32A-IT1, APLP1, ARHGAP10, ARHGAP45, ASAP1-IT1, ASAP3, ATAD5, ATG16L1, ATP8B1, BRIP1, BTC, C14orf93, CCNJ, CCZ1B, CD70, CDC7, CDK6, CHM, CHRNB1, CINP, CLDN11, CORT, CPAP, DAGLA,
DAPP1, DBF4B, DDN, DENND5B, DNAH7, DNAL4, EFNB1, ELP6, FBRS, GJC1, GNA14, GSTA3, GUSBP3, H2BC15, H3C1, H4C5, HAMP, HELLS, HERC3, HIRA, HIVEP3, HNRNPA3P1, HOXA4, HOXA7, IFIT2,
IPO8, KIAA1549L, KMT5A, KPNA5, LRRC37A3, LSM14B, MGC12488, MRM1, MRPL41, MRPS18C, MTHFSD, NAALAD2, NACA2, NDP, NDUFAF7, NFKBIL1, NOTCH1, PDE12, PDE8B, PDK4, PLEKHA2, POM121, PTPRS, RAPSN, RARS1,
RHPN1-AS1, RUNDC3B, S100A3, SCD5, SCUBE3, SMAD5, SMG1, SNORA21, STAG3, SUZ12P1, TBC1D8B, TMC5, TRMT9B, UBQLN4, VASH2, YY2, ZBTB6, ZNF286A, ZNF37BP, ZNF654, ZNF675

Gene list: flupentixol-6708
